# K562 ZILEUTON 10NM 24H

Organism: Homo sapiens
Source: Enrichr library Sciplex Drug Perturbation Signatures 2025
Set type: genes differentially expressed after treatment with a drug or compound
Resource: https://jaspar.elixir.no/

Up-regulated or higher (500):
AARS2, ABHD2, ABHD5, ABL1, ACBD3, ACSL3, ACTN4, ACTR3C, ACVR1, AFDN, AFF1, AFF4, AFMID, ALDH1A2, ALG8, ALKBH5, AMMECR1, ANGPT1, ANKRD17, ANKS1A, ANO6, ANP32B, AP2A2, AQR, ARHGAP15,
ARHGAP18, ARHGAP21, ARHGAP6, ARHGEF12, ARID1A, ARTN, ASH1L, ASPM, ASXL1, ASXL2, ATAD3B, ATF7IP, ATF7IP2, ATM, ATP1A4, ATP2A2, ATP2B4, ATRX, ATXN7L1, AUP1, AVL9, BABAM2, BACH2, BAZ2B, BCAS3,
BCR, BHLHE40, BIRC6, BLTP2, BMP2K, BRIP1, BTAF1, BTBD7, BUB1B, CADM2, CALM1, CALU, CAMK2G, CAPN2, CAPZA1, CAPZA2, CAPZB, CARD11, CCNA2, CCNY, CCT2, CCT7, CD164, CD2AP, CD53,
CD63, CDC20, CDC25C, CDC42, CDC42SE2, CDCA8, CDK8, CDKAL1, CENPE, CENPP, CEP152, CEP85, CHCHD2, CHD4, CHD9, CLINT1, CLIP2, CLTCL1, CLYBL, CMC4, CNKSR3, CNNM2, CNOT4, COMT, COX6A1,
CPEB4, CPPED1, CREB1, CREB3L2, CSE1L, CTSD, DBF4, DCAF7, DDIT3, DDX50, DENND5B, DMXL1, DNAJC5, DNAJC8, DNM1, DOCK2, DOCK8, DOT1L, DPY19L1, DRC8, DSPP, DST, DTL, DYM, EEA1,
EEF2K, EIF2AK1, EIF2S2, ELP4, EMSY, ENDOD1, ENKUR, ENO1, ENOSF1, ENTPD4, EPB41, EPG5, EPRS1, ERBIN, ERP44, ETNK1, EXOC4, FAM13A, FAM20B, FAM222B, FARS2, FBXL13, FBXL5, FBXO46, FBXW7,
FDFT1, FER, FKBP5, FLT1, FNBP1, FNBP4, FOXN2, FTO, GABRG3, GALNT1, GALNT15, GAPVD1, GATA2, GATAD2B, GDA, GDNF, GFOD1, GLO1, GLYR1, GMDS, GNAQ, GOLGA1, GOLIM4, GPATCH8, GPBP1L1,
GPHN, GRB10, GRB2, H2AC6, HECTD4, HEPH, HERC1, HERC2, HERC4, HIP1, HIVEP3, HLA-E, HLCS, HMG20A, HMGCS1, HNRNPF, HNRNPR, HSP90AB1, HSP90B1, HUWE1, ICAM1, IGF2BP3, IGSF1, INO80D, INPP4A,
INTS6L, INVS, IRAK1, IRAK2, ITCH, ITPR1, JUP, KCNK1, KDM4C, KDM5B, KDM7A, KIF18B, KIF2C, KLHL20, KMT2E, LAMP2, LIMA1, LIMS1, LMBR1, LRRC8B, LSR, LYRM4, MACC1, MACO1, MACROH2A1,
MAGED1, MAML2, MAP1B, MAP3K5, MAP4K4, MARF1, MARK2, MAST2, MBNL1, MBOAT1, MBOAT2, MBTPS1, MEIOB, METTL15, MICAL2, MICU1, MINDY3, MLLT10, MLXIP, MMAB, MMP12, MMS22L, MSH2, MSMO1, MTCL2,
MTDH, MTMR3, MUSK, MVD, MYEOV, MYO1D, MYO9A, N4BP2, NAPEPLD, NCAM2, NCOA1, NCOA3, NDUFB2, NEDD4, NF1, NHSL3, NIPBL, NKTR, NMU, NOSTRIN, NRDC, NRF1, NUDT3, NUMA1, NUP160,
NUP188, NUP214, NUP98, NUSAP1, NVL, OLA1, OPA3, ORC4, OSBPL9, OXSR1, P2RX1, P4HA1, PAN3, PARD3, PCM1, PCSK6, PDCD11, PDS5A, PDSS2, PDZD8, PEAK1, PHKA1, PHKA2, PI4KB, PIAS1,
PIGN, PIK3CB, PKN2, PLEKHA5, POGLUT3, POGZ, PPM1B, PPM1H, PPP1R12A, PPP1R16B, PPP2R5C, PPP2R5E, PRELID2, PRIM2, PRKAR2A, PRKRIP1, PROS1, PRPF40A, PRR11, PRRC2B, PRRC2C, PTH2R, PTP4A2, PTPRC, PUM1,
R3HDM1, RAB27A, RAB27B, RAB31, RABGAP1L, RABL6, RACK1, RAD21, RAD51B, RAP1GDS1, RAPGEF1, RARS1, RARS2, RBM15, RBM26, RBM28, RBMX, RCSD1, RERE, RHAG, RIPOR3, RLF, RNF13, RNF168, RNF213,
RNF4, RORA, RPL32, RPS13, RPS2, RPS24, RPS6, RPS6KA3, RREB1, RRP36, RSBN1, RSF1, RSRC2, RSRP1, RUNX1, SACK1D, SASH1, SATB2, SCAP, SDCCAG8, SEC13, SEPTIN11, SERGEF, SFI1, SFT2D2,
SFTPA2, SGPP1, SH2B3, SIN3A, SIRAL2, SKAP2, SLC25A12, SLC25A16, SLC25A37, SLC29A2, SLC2A3, SLC35F5, SLC35G2, SLC38A2, SLC38A5, SLC39A11, SLC39A9, SMAD2, SMARCC1, SMC3, SNX1, SNX3, SOAT2, SOCS4, SORBS1,
SPAG9, SPICE1, SPIDR, SPPL2A, SPRED1, SQLE, SRMS, SRPK1, STAT1, STAT3, STAT5A, STAT5B, STAU1, STEAP1B, STIL, STK4, STON2, STRN, SUCO, SYCP2L, TACC1, TAF1, TANC2, TANK, TAOK1,
TAOK3, TAPBP, TASOR2, TATDN3, TAX1BP1, TBC1D22B, TBC1D5, TBCD, TBL1X, TBXA2R, TCF12, TEX15, TFF1, TFRC, THEM4, THRAP3, THRB, TLK1, TMEM135, TMEM156, TMEM69, TMEM87A, TPST2, TRIM44, TRIP12,
TRIT1, TRNAU1AP, TRPC1, TTC28, TTC7A, TTF2, TUBA1B, TUBB, TUT7, TYW1B, UBE2D3, UBE2E1, UBE2G1, UBE2L3, UBE3B, UBE3C, UBR3, UBTF, UEVLD, UFL1, UQCC1, USP14, USP32, USP33, USP54,
UVRAG, VEPH1, VPS41, VPS54, WDR1, WDR59, WDR70, WEE1, WT1, XRCC6, XXYLT1, YAF2, YWHAZ, ZBTB20, ZBTB35, ZDHHC14, ZFAND6, ZFPM2, ZMIZ1, ZNF160, ZNF267, ZNF3, ZNF451, ZNF652, ZRANB2

Down-regulated or lower (499):
ABCF2, ABHD18, ABL2, ADAMTS14, ADAR, ADGRB3, ADNP, AHCYL1, AIG1, AK1, AMOTL1, ANK1, ANK3, ANKRD11, ANKRD28, AOPEP, AP3B1, APBB2, APPBP2, APTX, ARHGAP11B, ARHGAP35, ARHGDIA, ARID2, ARID4B,
ARL15, ASH2L, ATG7, ATP1B3, ATP2B1, ATP5F1B, ATP6V1F, ATP8B2, ATXN2, BAZ1B, BAZ2A, BMAL2, BPTF, BRD4, BTBD1, BZW2, CALR, CARD8, CBFA2T3, CBX3, CCDC12, CCDC57, CCDC66, CCT5, CD58,
CDC27, CDC7, CDK13, CENPC, CEP104, CEP170, CEP290, CERS6, CERT1, CHCHD3, CLASP2, CLIC4, CLIP1, CLN6, CLOCK, CLPTM1, CMPK1, CMTM4, COMMD1, COPS3, CORO1C, COX6C, CRADD, CREBBP, CRTC3,
CSDE1, CSNK1A1, CSPP1, CTBP2, CTCF, CTNNA1, CTNNBL1, CYRIB, DCAF10, DDX46, DDX56, DHX15, DHX36, DIAPH1, DIAPH3, DIP2B, DLGAP3, DMGDH, DNAH8, DNAJA1, DNAJC11, DNAJC7, DNM2, ECPAS, EEF1D,
EEF2, EGLN1, EHMT1, EIF2B3, EIF3I, EIF3J, EIF4E, EIF4G1, ELOVL6, EML2, ENSA, ERCC8, ESRRB, ETFA, ETV6, EVL, EXOC2, FAF1, FBXL20, FBXO11, FBXO28, FCHSD2, FGF13, FHIT, FLNA,
FOXP1, FUS, FXR1, FYCO1, GABRE, GART, GATAD2A, GCLM, GFOD2, GGNBP2, GIGYF2, GLUL, GMPS, GNB1, GNGT1, GOLGA8A, GPBP1, GPC5, GRAMD1A, GRIPAP1, GTF2H3, H2BC11, H3-3B, HACD3, HADHA,
HBZ, HELZ, HFM1, HIC2, HMMR, HNRNPC, HPS5, HSP90AA1, HSPA5, IGF2BP2, IGF2R, IL23R, IMMP2L, IMMT, INTS8, INTS9, IPMK, ISG20L2, ITFG2, JARID2, KANSL1, KANTR, KCNQ5, KDM2A, KDM3B,
KIF1B, KIF20B, KIF24, KLHDC10, KMT2A, KMT2C, KMT5B, KPNA4, KRT18, KRT8, LARP4, LCLAT1, LDAH, LEPROT, LIN28B, LIN9, LONP1, LPIN2, LRBA, LRIF1, LRP12, LRP8, LRRC61, LSG1, LUC7L,
MACF1, MAD1L1, MAN1A1, MAP1LC3B, MAP2K1, MAP3K4, MAP4K3, MAPKAPK5, MARK4, MCM7, MDM2, MDN1, MED12, MED13, MEF2C, MEIS2, MFSD11, MGA, MITF, MLH1, MRNIP, MRPL40, MRPS25, MRTFA, MTHFD1L,
MYL12A, MYO1E, MYO3B, MYSM1, NANS, NAP1L1, NARS2, NBEAL2, NCAPG2, NCOA2, NCOA6, NCOR2, NDUFAB1, NDUFAF2, NDUFV1, NEMF, NF2, NFE2L1, NFIA, NFYC, NLK, NLRP1, NMRAL1, NR2C2, NR3C1,
NR6A1, NSRP1, NT5C2, NT5C3A, NUDT5, NUFIP2, NUMB, NUP210, NUP93, OGT, ORC5, OSBPL8, PARD6B, PBRM1, PCDH9, PCNX4, PCSK7, PDE4DIP, PDIA4, PDIA5, PHF19, PHF20, PHF21A, PHTF1, PI4KA,
PIK3CA, PLOD3, POLH, POLR1A, POLR3E, POM121C, PPA2, PPM1G, PPP1R9B, PPP2R5A, PPP6C, PRDX5, PRKCA, PRKCB, PRKCSH, PRKDC, PRPF40B, PRR14L, PSMD1, PTBP2, PTCD3, PTK2, PTPN11, PTPN7, PUM2,
PUS7, PYCR1, RAB11FIP1, RAB22A, RAB28, RAB3GAP2, RAB8B, RABEP2, RAD23A, RAD23B, RAD9A, RAI14, RANBP1, RANBP10, RANBP9, RAPGEF2, RBL1, RBM3, RCL1, RCOR1, REV3L, RFWD3, RHCE, RHOH, RHOT1,
RNF149, RNF157, RNF217, RPAP2, RPL10A, RPL12, RPL13A, RPL19, RPL28, RPL35A, RPL38, RPL39, RPL7A, RPL7L1, RPS11, RPS12, RPS19, RPS3, RPS5, RPS6KB1, RPS9, S100PBP, SACK1A, SAMD4B, SCAF4,
SCAI, SCAND3, SCD, SCFD2, SCG3, SCMH1, SCN9A, SDC3, SEC63, SELENOF, SENP5, SERF2, SF3A3, SHLD1, SIK3, SIMC1, SIPA1L3, SLA2, SLC16A1, SLC20A2, SLC25A1, SLC25A13, SLC25A19, SLC25A21, SLC25A25,
SLC25A40, SLC35D4, SLC38A1, SLC38A10, SLC44A2, SLC44A5, SLC6A6, SLC6A8, SLC7A11, SLC7A5, SLCO2B1, SLF2, SLTM, SMARCA4, SMC6, SMIM14, SMYD3, SNAP29, SND1, SON, SOX6, SPG11, SPTBN1, SRP72, SRSF4,
SSR3, SSX2IP, ST6GAL1, STK40, STXBP5, SUGP2, SUMF2, SUPT6H, SUSD1, TAF15, TAMM41, TANGO2, TBC1D14, TDG, TEAD1, TELO2, TERF2, TET3, TFDP2, TGFBR1, TIAM2, TIMM44, TIMP1, TLN1, TMEM108,
TMEM181, TMEM230, TMEM38B, TMX2, TNFAIP8, TNKS2, TNRC6A, TOMM6, TOMM70, TOP3A, TOX4, TPD52L1, TPGS2, TRIM33, TRPC4AP, TSG101, TTC13, TTLL10, TUBB6, TXNRD1, UBA2, UBAC2, UBE2G2, UBE2J2, UBE3D,
UBN2, UCHL5, UGDH, USP15, USP34, USP48, VCL, VIM, VPS13B, VPS13D, VPS35L, VPS8, VRK3, VTI1A, VWDE, WAPL, WARS1, WASF2, WASL, WDR12, WTAP, XKR3, XPO5, XPR1, XRCC2,
XRCC4, XRCC5, YARS1, YBX1, YWHAB, YWHAQ, YY1AP1, ZC3HAV1, ZCCHC7, ZFAND3, ZFC3H1, ZFPM1, ZFR, ZKSCAN1, ZMYM4, ZMYND8, ZNF106, ZNF124, ZNF215, ZNF280B, ZNF800, ZNF804B, ZSCAN5A, ZYG11B
